Organism: Mus musculus (genes given as human orthologs)
Source: ChEA3 benchmark signatures
Content: genes that go down after a single transcription factor is knocked out, knocked down or overexpressed (GEO study)

Genes (325):
ABRACL, ACSL5, ACTB, AKR1A1, ALDH18A1, ANAPC5, ANP32B, ARGLU1, ARHGDIA, ARHGDIB, ARL6IP1, ARPC2, ARPC3, ARPC5, ATF1, ATP13A1, ATP5MF, ATP6V0E1, BCAP29, BCAP31, BIRC5, C1QBP, CBFB, CCAR1, CCL3,
CCNA2, CCNB2, CCND2, CCT2, CCZ1, CD164, CD2, CD3D, CD48, CD52, CD69, CDCA4, CDCA5, CDCA8, CDIPT, CDK1, CDK6, CDT1, CETN3, CFL1, CKS1B, CLINT1, CLPTM1L, CLTA, CNDP2,
CORO1A, COX6A1, COX7A2, CRIP1, CSE1L, CTCF, CTSS, DAZAP2, DCAF13, DDX1, DDX39A, DDX3X, DDX5, DEK, DKC1, DNAJC15, DNAJC7, DNAJC9, DNMT1, DPY30, DTYMK, DUT, DYNLL1, EEF1E1, EFHD2,
EFTUD2, EIF2S1, EIF3C, EIF3D, EIF3G, ELOB, ELOVL5, ERO1A, EZR, FASN, FBL, FEN1, FERMT3, FTH1, FUS, G3BP2, GBP2, GBP6, GLIPR1, GLTP, GMNN, GPR18, GVINP1, H2AX, H2AZ1,
H3-3B, HMGCS1, HMGN5, HNRNPA2B1, HNRNPA3, IKZF1, IL2RG, IMPDH2, INPP5B, IRF1, IRF8, ITGB2, JPT1, KIF22, KLRD1, KPNA2, KPNB1, LAD1, LAMTOR1, LARP1, LARP4B, LBR, LGALS1, LGALS3, LLPH,
LRP10, LSM3, LSM4, MACROH2A1, MAD2L1, MAPKAPK3, MAT2A, MCM2, MCM3, MCM4, MCM6, MCM7, MDH2, MED30, MKI67, MKNK2, MOGS, MRPL13, MTX1, MYC, MYL12B, MYL6, MYO1G, NAA20, NACA,
NAP1L1, NCAPG2, NCAPH, NDUFA12, NDUFA13, NDUFA2, NDUFB11, NDUFB7, NDUFC2, NDUFS6, NDUFS7, NHERF1, NKG7, NME1, NOLC1, NONO, NOP56, NPM1, NPTN, NRN1, NUDC, NUP107, NUP37, NUP62, NUP93,
OXCT1, PAM16, PBDC1, PBK, PCBP2, PCNA, PDCD5, PGD, PGRMC1, PHB2, PHF5A, PHGDH, PIK3CD, PLAC8, PNO1, PNP, POLD1, POLR2B, POLR2L, POP4, PPIA, PPIB, PPP1CA, PPP4C, PRKCQ,
PRPF19, PRR13, PSMA4, PSMA5, PSMA7, PSMB6, PSMB9, PSMC4, PSMD12, PSMD14, PSMD3, PTMA, RACK1, RAMAC, RANBP1, RASSF5, RBBP4, RBBP7, RBM3, RBX1, REXO2, RGS1, RHEB, RILPL2, RNF149,
RNPEP, RPA1, RPIA, RPL10, RPL11, RPL13, RPL14, RPL18A, RPL21, RPL24, RPL26, RPL27, RPL27A, RPL28, RPL35, RPL36, RPL37A, RPL4, RPL41, RPL7A, RPLP0, RPLP2, RPS14, RPS15, RPS15A,
RPS18, RPS23, RPS24, RPS27L, RPS29, RPS5, RPS6KA1, RPSA, RRM2, RRS1, S100A11, SAMHD1, SAR1B, SELPLG, SF3A2, SF3B4, SF3B6, SH3BGRL, SHCBP1, SHISA5, SHMT2, SLBP, SLC25A5, SLC30A4, SLC7A1,
SLC7A5, SNHG6, SNIP1, SNRPA1, SNRPB, SNRPD1, SNU13, SPTAN1, SREBF1, SRM, SRSF1, SRSF3, SRSF4, SRSF5, SRSF6, SSRP1, STK10, STK4, STMN1, SUMO2, SWI5, TAF9, TCEAL9, TCERG1, THY1,
TIPIN, TKT, TMCO1, TMSB4X, TOMM34, TOMM5, TPM4, TPT1, TRIM28, TUBA1C, TUBA4A, U2AF2, UBA52, UBE2C, UBE2L3, UCHL3, URI1, VDAC2, VTI1B, WDR3, WDR45B, XCL1, YBX1, YBX3, YWHAB

Experiment: ELF4 KO MOUSE GSE15324 CREEDSID GENE 2839 DOWN
